BRD-K36104357
Homo sapiens, Harmonizome dataset LINCS L1000 CMAP Chemical Perturbation Consensus Signatures

Set type: small molecule perturbation
Association: gene-small molecule associations by differential expression of gene following small molecule perturbation
Measurement: gene expression by L1000 assay

Increased expression (158):
NTAQ1, STXBP2, MRPL57, GEMIN6, NPY, GET3, RFC3, RDH14, GTF3A, GUCY1B1, SPIDR, NHP2, RMDN1, INPP4B, FNDC4, ANXA3, RB1, NBN, LACTB2, DKK4, CCND1, AIMP2, F2RL1, NTM, TRIP10,
DHRS7B, APEX1, DDX11, ADSL, AP3S1, SPIN1, SNRPB, RAD54B, OR10H1, LGALS1, CCDC51, SPN, RNASEH2A, PLN, RABEPK, ELOC, PART1, PEX10, TIMM9, AGPAT5, MSLN, ATP5MC1, BATF3, PDGFA, NCS1,
FUT8, AP5S1, TFB1M, TMEM177, MAP2, CACNA1S, ZFAND1, RPH3A, LRRC20, RAB40AL, PLXNC1, PI3, UQCC1, P2RX1, FKBP3, PDE4D, NECAB3, PTDSS2, SLC66A2, ADGRF1, PCDH8, IFNAR2, HOPX, UCHL3, DMAC2L,
EXD3, SOCS7, PDLIM3, ENTPD6, ALDH1A3, SOX15, NR6A1, SEH1L, WARS2, OGG1, CATSPERZ, PRM1, POLL, KLF5, HPRT1, FKTN, DSCC1, FTO, IZUMO4, RAD51D, FRMPD4, NXT1, CAPN11, THOC7, COX5A,
ZNF189, SNRPE, KANK3, B4GALT6, HCFC1R1, SLC19A4P, VWA1, BMAL2, OXLD1, HABP4, SUGCT, L2HGDH, RPS14P3, CENPX, NAA80, ATIC, ITPA, CYC1, TNP1, NMT2, ZNF536, CAVIN2, HKDC1, SRPX2, WNT8B,
NECTIN1, GPR32, NOP14-AS1, SLC25A32, FLRT3, ELOVL2, CASP8, DDA1, PLPPR4, KLHL29, SCN7A, AKAP4, H1-1, CDKN3, SKP1, BIRC7, CTNNAL1, SKP2, ALDH3A2, NDUFB1, THEM6, ACOT8, FNDC8, CDH18, MMP7,
PHF7, CENPB, ALDH1B1, AIF1, PNPO, STAU2, CEP15, UBE2N

Decreased expression (244):
RBM6, GCC1, NXF1, OS9, MBTPS1, BAZ1B, TNPO3, ABCF1, NAA11, DHX16, NASP, GAS6, TXLNA, LUC7L, EIF4H, ERCC5, ZC3HAV1, ARHGAP25, CRKL, SON, TERF2IP, LY9, PUM1, CYLC1, DHX29,
ZBTB24, SLC6A16, RBM5, USP47, DHX38, GALNS, CRELD1, HSP90B1, PI4KA, HCFC1, CWC25, RANBP10, KCNN3, ZNF394, MANBA, KDM2A, TMBIM6, ZXDC, NALF2, ZNF331, AHSA1, GSDMB, TRPA1, ZNF280A, TREML2,
GNL2, APP, BSDC1, PPP6R3, UFC1, HMGN1, SEC63, KDM7A, FIG4, TOP3B, GABBR1, ZSWIM8, CHERP, FUS, STX4, SAFB2, ZNF10, ZCCHC8, HSPA5, AFF1, GOLGA3, WASF2, DNAJA1, CDK11A, UPF1,
POFUT2, ZNF75D, COPA, MARS1, SERP1, PDIA4, POLR2A, RFWD3, PKD1, B4GALT3, MTO1, RBM14, KPNA6, AMMECR1, ZNF507, RHD, PHF8, OGA, HNRNPA1, PTPRF, HNRNPM, JAK1, MPL, ATAD2B, ELOA,
EP400, SUGP1, ACAP2, DLG3, CLSTN1, MID1IP1, RUBCN, COL11A2, ZNF212, NAP1L2, ZNF281, RHCE, SETX, ACO1, RAB3GAP1, VPS39, DHX9, LPAR2, MCM3AP, VCP, ARCN1, RSRC2, TMEM39B, PLPP3, SMAD5-AS1,
SNIP1, CRELD2, CLEC4M, MORC3, DMWD, ABCA7, B9D2, PNISR, UBAP2L, ZNF671, RAF1, UBE2L3, TRIP12, SLC20A2, HLA-C, ADAMTS6, SCPEP1, ERCC3, CREB3L2, RELA, SART1, TTC21B, IGF2R, FLRT1, USP21,
NEU3, GOLGB1, ULK1, FIP1L1, OR7E24, SEC16A, YTHDF2, YIPF3, BTN2A1, BTRC, NUMA1, BANP, DMPK, LILRB5, KIF4A, AOC2, SPG7, CLK3, BTN2A2, GOLGA4, TJAP1, PPIL2, NBR1, PRAF2, TAAR2,
TENT5C, DOK2, CYLD, HDAC1, PPP2R1B, ARHGAP45, PRKAB1, MCM2, COLEC10, CNOT1, PACRG, SDF2L1, PLAA, ATP1B3, ZRSR2, ZFP36L2, SMPD1, KLHDC10, BUB1B, MARK3, PLOD1, RBBP6, SF3B2, RGP1, CCS,
CCND3, MLYCD, BRD2, GON4L, MTHFSD, SLC2A3, GYPB, TRIP11, CENPC, UST, CLK2, EIF2B5, LYST, DERL2, ZNF235, NECAP2, PDIA6, ARHGEF2, BCAN, ADTRP, SLC35B1, RNF114, PLCD1, PIK3R3, NMT1,
SEC62, TSC2, NLRP2, CD180, MED1, ITIH4, DHTKD1, ELMO2, GGNBP2, PPP2R5A, CDCA8, DSP, TRIM38, SRSF4, SETD2, BTAF1, ZBTB40, DENND4B, TFIP11
